CPC005 PC3 6H-etilefrine hydrochloride-10.0
Homo sapiens, Enrichr library LINCS L1000 Chem Pert

Set type: genes differentially expressed after treatment with a drug or compound
Resource: https://clue.io/

Up-regulated or higher (28):
NRIP3 ATP2C1 AMOT CCNH PLXNA1 AURKA CORO1A ARHGAP35 EMC7 IMPDH1 CD7 PKLR AGK ATF4 ATP9A BRCA2 ATP8B2 RFX1 REEP4 AP1S1 PHKB ADCK2 CDK6 EN1 ST3GAL5
TAX1BP1 NALF2 DHRS2

Down-regulated or lower (19):
- BRAP (BRCA1 associated protein)
- LPCAT4 (lysophosphatidylcholine acyltransferase 4)
- BBS9 (Bardet-Biedl syndrome 9)
- IFT81 (intraflagellar transport 81)
- NOC2L (NOC2 like nucleolar associated transcriptional repressor)
- BEX4 (brain expressed X-linked 4)
- ADAMTS8 (ADAM metallopeptidase with thrombospondin type 1 motif 8)
- ARL4C (ARF like GTPase 4C)
- ABCA5 (ATP binding cassette subfamily A member 5)
- HLTF (helicase like transcription factor)
- NCK2 (NCK adaptor protein 2)
- CAMK2B (calcium/calmodulin dependent protein kinase II beta)
- ATRAID (all-trans retinoic acid induced differentiation factor)
- DCUN1D4 (defective in cullin neddylation 1 domain containing 4)
- ASPN (asporin)
- DPYSL4 (dihydropyrimidinase like 4)
- CRB1 (crumbs cell polarity complex component 1)
- TMED10 (transmembrane p24 trafficking protein 10)
- TRIB1 (tribbles pseudokinase 1)
